# BRD-K79090631_CGP-60474_LNCAP_24_h_0.04_um

Organism: Homo sapiens
Source: Harmonizome dataset LINCS L1000 CMAP Signatures of Differentially Expressed Genes for Small Molecules
Set type: small molecule perturbation
Association: gene-small molecule associations by differential expression of gene following small molecule perturbation
Measurement: gene expression by L1000 assay

Increased expression (168):
1060P11.3, ABCG2, ACAA2, AGL, ALDH1A2, ALDH5A1, ALDOC, ALOX5, ALOX5AP, AMFR, ANXA9, AP3S1, APOBEC3G, APOE, AQP1, AREG, ARL4C, ATG12, ATP5F1E, BCL2L1, BEX1, C1QA, C1QB, C5AR1, C6orf62,
CAPZB, CCL4, CCN1, CD47, CDK5R1, CDKN1A, CFLAR, CHI3L1, COCH, COL1A1, COL3A1, COL5A2, COL6A1, COL6A3, CPB1, CPE, CST3, CTSS, CTTN, CXCL10, CXCL8, CYBB, CYBRD1, CYFIP2, DCTD,
DDOST, DECR1, DEFB1, DKK3, DNAJC6, DPYSL3, DST, ECHDC2, EGR1, EGR2, EPCAM, EPHX1, ESR1, EZR, FABP5, FAM50A, FCER1G, FGFR3, FOLR1, FOS, G0S2, GDF15, GDI1, GNB1, GOLGA8B,
GPM6A, GPX3, GSTP1, GUK1, GUSBP3, H1-2, HLA-DQA1, HLA-DQB1, HLA-F, HLA-G, HMGN5, HP, IDS, IFI27, IFI30, IFI6, IFITM1, IL2RB, ISG15, LAMP1, LAPTM5, LARS1, LDHB, LDOC1, LGALS1,
LGALS3, LGALS3BP, LTA4H, LYN, MAN2B1, MEF2C, METRN, MICAL2, MINDY1, MME, MMP1, MPP1, MXRA7, NPIPB3, NR2F1, NUCB1, ORAI2, P4HTM, PCK1, PDGFC, PDZD2, PHLDA1, PLBD1, PLTP, PNMA8A,
PTN, RAP2C, RBP1, RGCC, RGL1, RIDA, RIOK3, S100A10, SCNN1A, SERPINA1, SERPINA3, SERPINA5, SERPINF1, SFTPC, SGCB, SH3BGRL, SH3BGRL3, SLC34A2, SNX10, SPAG16, SPON1, SYNGR3, TCF4, TENT5A, TGFB1,
TIMP3, TMBIM6, TNFRSF21, TPGS2, TPM4, TPP1, TRIB2, TTC3, TUSC3, TYROBP, UCHL1, WFDC2, WIF1, WT1, XIST, YTHDF1, ZMAT3, ZNF264

Decreased expression (140):
- ACSL3 (acyl-CoA synthetase long chain family member 3)
- ACTA1 (actin alpha 1, skeletal muscle)
- ADGRG2 (adhesion G protein-coupled receptor G2)
- ADGRG6 (adhesion G protein-coupled receptor G6)
- ADRB2 (adrenoceptor beta 2)
- AKAP1 (A-kinase anchoring protein 1)
- AKR1B10 (aldo-keto reductase family 1 member B10)
- ALCAM (activated leukocyte cell adhesion molecule)
- ALDH3A1 (aldehyde dehydrogenase 3 family member A1)
- AMD1 (adenosylmethionine decarboxylase 1)
- ASS1 (argininosuccinate synthase 1)
- ATMIN (ATM interactor)
- ATP1B1 (ATPase Na+/K+ transporting subunit beta 1)
- AUTS2 (activator of transcription and developmental regulator AUTS2)
- BAZ1A (bromodomain adjacent to zinc finger domain 1A)
- BRD3 (bromodomain containing 3)
- C2CD5 (C2 calcium dependent domain containing 5)
- CA12 (carbonic anhydrase 12)
- CANT1 (calcium activated nucleotidase 1)
- CCN3 (cellular communication network factor 3)
- CCNA2 (cyclin A2)
- CCNB2 (cyclin B2)
- CCND1 (cyclin D1)
- CD24 (CD24 molecule)
- CDC20 (cell division cycle 20)
- CDC25A (cell division cycle 25A)
- CDC25B (cell division cycle 25B)
- CEBPA (CCAAT enhancer binding protein alpha)
- CHMP7 (charged multivesicular body protein 7)
- CHORDC1 (cysteine and histidine rich domain containing 1)
- CKS2 (CDC28 protein kinase regulatory subunit 2)
- CNOT7 (CCR4-NOT transcription complex subunit 7)
- CSGALNACT1 (chondroitin sulfate N-acetylgalactosaminyltransferase 1)
- CTBP2 (C-terminal binding protein 2)
- CYP1B1 (cytochrome P450 family 1 subfamily B member 1)
- DAG1 (dystroglycan 1)
- DDIT4 (DNA damage inducible transcript 4)
- DEPP1 (DEPP autophagy regulator 1)
- DKK1 (dickkopf Wnt signaling pathway inhibitor 1)
- DLGAP5 (DLG associated protein 5)
- DNAJA1 (DnaJ heat shock protein family (Hsp40) member A1)
- DNAJB1 (DnaJ heat shock protein family (Hsp40) member B1)
- DPH2 (diphthamide biosynthesis 2)
- DUOX2 (dual oxidase 2)
- DUSP3 (dual specificity phosphatase 3)
- DUSP5 (dual specificity phosphatase 5)
- EIF4A3 (eukaryotic translation initiation factor 4A3)
- ERBB2 (erb-b2 receptor tyrosine kinase 2)
- EZH2 (enhancer of zeste 2 polycomb repressive complex 2 subunit)
- FEN1 (flap structure-specific endonuclease 1)
- FNDC3B (fibronectin type III domain containing 3B)
- FOXO3 (forkhead box O3)
- FRAT2 (FRAT regulator of Wnt signaling pathway 2)
- GCH1 (GTP cyclohydrolase 1)
- GLOD4 (glyoxalase domain containing 4)
- GPX2 (glutathione peroxidase 2)
- H1-0 (H1.0 linker histone)
- H2AX (H2A.X variant histone)
- HOXC6 (homeobox C6)
- HPGD (15-hydroxyprostaglandin dehydrogenase)
- HSPA2 (heat shock protein family A (Hsp70) member 2)
- HSPA8 (heat shock protein family A (Hsp70) member 8)
- HSPH1 (heat shock protein family H (Hsp110) member 1)
- IDI1 (isopentenyl-diphosphate delta isomerase 1)
- IGF1R (insulin like growth factor 1 receptor)
- IKBKE (inhibitor of nuclear factor kappa B kinase subunit epsilon)
- IMP3 (IMP U3 small nucleolar ribonucleoprotein 3)
- IMPA2 (inositol monophosphatase 2)
- ISG20 (interferon stimulated exonuclease gene 20)
- JCHAIN (joining chain of multimeric IgA and IgM)
- KEAP1 (kelch like ECH associated protein 1)
- KLHL9 (kelch like family member 9)
- KRT15 (keratin 15)
- KRT17 (keratin 17)
- KRT7 (keratin 7)
- KRT81 (keratin 81)
- LBR (lamin B receptor)
- LIMCH1 (LIM and calponin homology domains 1)
- MAT2A (methionine adenosyltransferase 2A)
- MB (myoglobin)
- MCM10 (minichromosome maintenance 10 replication initiation factor)
- MED1 (mediator complex subunit 1)
- MELK (maternal embryonic leucine zipper kinase)
- MFHAS1 (multifunctional ROCO family signaling regulator 1)
- MPZL1 (myelin protein zero like 1)
- MREG (melanoregulin)
- MTUS1 (microtubule associated scaffold protein 1)
- MUC5B (mucin 5B, oligomeric mucus/gel-forming)
- MYBPC1 (myosin binding protein C1)
- MYC (MYC proto-oncogene, bHLH transcription factor)
- NEDD9 (neural precursor cell expressed, developmentally down-regulated 9)
- NET1 (neuroepithelial cell transforming 1)
- NFIB (nuclear factor I B)
- NKX3-1 (NK3 homeobox 1)
- NRN1 (neuritin 1)
- NTRK2 (neurotrophic receptor tyrosine kinase 2)
- PARP2 (poly(ADP-ribose) polymerase 2)
- PCNA (proliferating cell nuclear antigen)
- PHACTR2 (phosphatase and actin regulator 2)
- PIK3R4 (phosphoinositide-3-kinase regulatory subunit 4)
- PIP (prolactin induced protein)
- PLPP3 (phospholipid phosphatase 3)
- PNP (purine nucleoside phosphorylase)
- PRKCD (protein kinase C delta)
- PSMB3 (proteasome 20S subunit beta 3)
- PSMD11 (proteasome 26S subunit, non-ATPase 11)
- PTPN12 (protein tyrosine phosphatase non-receptor type 12)
- S100A8 (S100 calcium binding protein A8)
- S100P (S100 calcium binding protein P)
- SCAND1 (SCAN domain containing 1)
- SDC1 (syndecan 1)
- SERPINB5 (serpin family B member 5)
- SLC38A1 (solute carrier family 38 member 1)
- SLC38A2 (solute carrier family 38 member 2)
- SLC5A6 (solute carrier family 5 member 6)
- SLC7A1 (solute carrier family 7 member 1)
- SMAD1 (SMAD family member 1)
- SORBS2 (sorbin and SH3 domain containing 2)
- SYNCRIP (synaptotagmin binding cytoplasmic RNA interacting protein)
- TACC2 (transforming acidic coiled-coil containing protein 2)
- TFAP2B (transcription factor AP-2 beta)
- TLCD3A (TLC domain containing 3A)
- TM4SF1 (transmembrane 4 L six family member 1)
- TMEM97 (transmembrane protein 97)
- TMPO (thymopoietin)
- TNC (tenascin C)
- TOB1 (transducer of ERBB2, 1)
- TRIM16 (tripartite motif containing 16)
- TRIM29 (tripartite motif containing 29)
- TUBB4B (tubulin beta 4B class IVb)
- UAP1 (UDP-N-acetylglucosamine pyrophosphorylase 1)
- UBE2C (ubiquitin conjugating enzyme E2 C)
- USP10 (ubiquitin specific peptidase 10)
- USP7 (ubiquitin specific peptidase 7)
- VGLL4 (vestigial like family member 4)
- VPS26A (VPS26 retromer complex component A)
- XBP1 (X-box binding protein 1)
- ZDHHC6 (zDHHC palmitoyltransferase 6)
- ZFP36L2 (ZFP36 like 2 zinc finger CCCH-type)
- ZHX2 (zinc fingers and homeoboxes 2)
